# CPC006 VCAP 6H-7b-cis-10.0

Organism: Homo sapiens
Source: Enrichr library LINCS L1000 Chem Pert
Set type: genes differentially expressed after treatment with a drug or compound
Resource: https://clue.io/

Up-regulated or higher (149):
- A4GALT (alpha 1,4-galactosyltransferase (P1PK blood group))
- AASS (aminoadipate-semialdehyde synthase)
- ABCA1 (ATP binding cassette subfamily A member 1)
- ABL1 (ABL proto-oncogene 1, non-receptor tyrosine kinase)
- ACTN1 (actinin alpha 1)
- ADAM11 (ADAM metallopeptidase domain 11)
- ADAMTS7 (ADAM metallopeptidase with thrombospondin type 1 motif 7)
- ADCYAP1 (adenylate cyclase activating polypeptide 1)
- AGK (acylglycerol kinase)
- AGRN (agrin)
- AKAP8L (A-kinase anchoring protein 8 like)
- AKAP9 (A-kinase anchoring protein 9)
- ALDH3A2 (aldehyde dehydrogenase 3 family member A2)
- ALDOB (aldolase, fructose-bisphosphate B)
- ALOX5AP (arachidonate 5-lipoxygenase activating protein)
- AMT (aminomethyltransferase)
- AMZ2 (archaelysin family metallopeptidase 2)
- ANKRD10 (ankyrin repeat domain 10)
- ANKRD12 (ankyrin repeat domain 12)
- ANKRD17 (ankyrin repeat domain 17)
- APEH (acylaminoacyl-peptide hydrolase)
- AQP1 (aquaporin 1 (Colton blood group))
- ARHGAP35 (Rho GTPase activating protein 35)
- ARID5B (AT-rich interaction domain 5B)
- ARRB2 (arrestin beta 2)
- ATAD2 (ATPase family AAA domain containing 2)
- ATN1 (atrophin 1)
- ATP2C1 (ATPase secretory pathway Ca2+ transporting 1)
- ATP5MJ (ATP synthase membrane subunit j)
- ATP6V0E1 (ATPase H+ transporting V0 subunit e1)
- AURKA (aurora kinase A)
- AVEN (apoptosis and caspase activation inhibitor)
- BATF (basic leucine zipper ATF-like transcription factor)
- BSPRY (B-box and SPRY domain containing)
- BTN3A3 (butyrophilin subfamily 3 member A3)
- C5 (complement C5)
- CA4 (carbonic anhydrase 4)
- CACNA1I (calcium voltage-gated channel subunit alpha1 I)
- CACNG5 (calcium voltage-gated channel auxiliary subunit gamma 5)
- CALU (calumenin)
- CAP1 (cyclase associated actin cytoskeleton regulatory protein 1)
- CAPN10 (calpain 10)
- CAPRIN1 (cell cycle associated protein 1)
- CBFA2T2 (CBFA2/RUNX1 partner transcriptional co-repressor 2)
- CCDC22 (CCC complex scaffolding subunit CCDC22)
- CCL17 (C-C motif chemokine ligand 17)
- CCL25 (C-C motif chemokine ligand 25)
- CD44 (CD44 molecule (IN blood group))
- CD6 (CD6 molecule)
- CD81 (CD81 molecule)
- CD93 (CD93 molecule)
- CDH15 (cadherin 15)
- CDHR1 (cadherin related family member 1)
- CEP104 (centrosomal protein 104)
- CFH (complement factor H)
- CLEC16A (C-type lectin domain containing 16A)
- CLN3 (CLN3 lysosomal/endosomal transmembrane protein, battenin)
- CRIM1 (cysteine rich transmembrane BMP regulator 1)
- CRKL (CRK like proto-oncogene, adaptor protein)
- CSF3R (colony stimulating factor 3 receptor)
- CTBP1 (C-terminal binding protein 1)
- CXCR1 (C-X-C motif chemokine receptor 1)
- CYLD (CYLD lysine 63 deubiquitinase)
- DBH (dopamine beta-hydroxylase)
- DCTD (dCMP deaminase)
- DICER1 (dicer 1, ribonuclease III)
- DPM2 (dolichyl-phosphate mannosyltransferase subunit 2, regulatory)
- DTNA (dystrobrevin alpha)
- EN1 (engrailed homeobox 1)
- EP300 (EP300 lysine acetyltransferase)
- EP400 (E1A binding protein p400)
- EPOR (erythropoietin receptor)
- EPS15 (epidermal growth factor receptor pathway substrate 15)
- ERGIC3 (ERGIC and golgi 3)
- ERLIN1 (ER lipid raft associated 1)
- ESR1 (estrogen receptor 1)
- FOXC2 (forkhead box C2)
- GARRE1 (granule associated Rac and RHOG effector 1)
- GTF2E2 (general transcription factor IIE subunit 2)
- HAUS5 (HAUS augmin like complex subunit 5)
- HCG4B (HLA complex group 4B)
- HDAC6 (histone deacetylase 6)
- HIGD1B (HIG1 hypoxia inducible domain family member 1B)
- HIGD2A (HIG1 hypoxia inducible domain family member 2A)
- HNF4G (hepatocyte nuclear factor 4 gamma)
- HSP90B1 (heat shock protein 90 beta family member 1)
- HSPH1 (heat shock protein family H (Hsp110) member 1)
- IL17RC (interleukin 17 receptor C)
- INVS (inversin)
- IRS4 (insulin receptor substrate 4)
- ITGB5 (integrin subunit beta 5)
- ITGB6 (integrin subunit beta 6)
- KANSL2 (KAT8 regulatory NSL complex subunit 2)
- KLHL21 (kelch like family member 21)
- KRIT1 (KRIT1 ankyrin repeat containing)
- LAP3 (leucine aminopeptidase 3)
- LOXL1 (lysyl oxidase like 1)
- LYRM1 (LYR motif containing 1)
- MAP2K2 (mitogen-activated protein kinase kinase 2)
- MAP3K7 (mitogen-activated protein kinase kinase kinase 7)
- MBNL1 (muscleblind like splicing regulator 1)
- MEIS3P1 (Meis homeobox 3 pseudogene 1)
- MELK (maternal embryonic leucine zipper kinase)
- MNAT1 (MNAT1 component of CDK activating kinase)
- MYLK (myosin light chain kinase)
- NAXD (NAD(P)HX dehydratase)
- NBR1 (NBR1 autophagy cargo receptor)
- NCR3 (natural cytotoxicity triggering receptor 3)
- NOTCH1 (notch receptor 1)
- NPEPL1 (aminopeptidase like 1)
- NPHP4 (nephrocystin 4)
- NPR2 (natriuretic peptide receptor 2)
- NPR3 (natriuretic peptide receptor 3)
- NREP (neuronal regeneration related protein)
- NUDT21 (nudix hydrolase 21)
- NUP62 (nucleoporin 62)
- PHGDH (phosphoglycerate dehydrogenase)
- PKLR (pyruvate kinase L/R)
- PPFIBP1 (PPFIB scaffold protein 1)
- PPP2R5B (protein phosphatase 2 regulatory subunit B'beta)
- PPP2R5C (protein phosphatase 2 regulatory subunit B'gamma)
- PSORS1C2 (psoriasis susceptibility 1 candidate 2)
- PTK2B (protein tyrosine kinase 2 beta)
- PTMA (prothymosin alpha)
- PTPRF (protein tyrosine phosphatase receptor type F)
- RAD50 (RAD50 double strand break repair protein)
- REG1CP (regenerating family member 1 gamma, pseudogene)
- RFC2 (replication factor C subunit 2)
- RNF34 (ring finger protein 34)
- RPA1 (replication protein A1)
- RPIA (ribose 5-phosphate isomerase A)
- RREB1 (ras responsive element binding protein 1)
- SASH3 (SAM and SH3 domain containing 3)
- SLC30A3 (solute carrier family 30 member 3)
- SLC35A1 (solute carrier family 35 member A1)
- SMC1A (structural maintenance of chromosomes 1A)
- SMNDC1 (survival motor neuron domain containing 1)
- SMYD3 (SET and MYND domain containing 3)
- SOX11 (SRY-box transcription factor 11)
- SYNGR3 (synaptogyrin 3)
- TADA3 (transcriptional adaptor 3)
- TAF1A (TATA-box binding protein associated factor, RNA polymerase I subunit A)
- TLCD3A (TLC domain containing 3A)
- TMEM258 (transmembrane protein 258)
- UGGT1 (UDP-glucose glycoprotein glucosyltransferase 1)
- UGT8 (UDP glycosyltransferase 8)
- UTP14A (UTP14A small subunit processome component)
- XK (X-linked Kx blood group antigen, Kell and VPS13A binding protein)
- ZNF586 (zinc finger protein 586)

Down-regulated or lower (103):
ADD3 AGGF1 AKR1C1 ALCAM ALDH6A1 ALDOA APBA1 APOC4 ARHGAP25 ARL1 ASGR2 ATP5MG BCL6 BCL7A BMAL1 BNIP3L BRCA2 BTC CABP1 CALM1 CAMK2A CARTPT CBX8 CCDC33 CCDC40
CCN2 CD24 CD320 CDH19 CENPS CFLAR CHST3 CLEC1B CLINT1 COL19A1 COPB2 CREBBP CREBZF CSNK2A1 CTSE CUL4B DALRD3 DCAF16 DCLK2 DCP1A DDX3X DHX29 DMPK DOC2B DOHH
DTNB DUSP3 DYRK1B EIF5 ELF1 ERG28 ERVMER34-1 ESS2 FAM162A FAM174B FAM222B FERMT2 FOLH1 GABRQ GALR3 GM2A GMIP GNPDA1 GRAMD1C GTF2IRD1 HAND2 HAUS7 HES1 HESX1 HIF1AN
HRH3 ICAM1 ICAM3 IDE IKBKE ITFG2 KIF14 LPGAT1 MACF1 MAPKAPK2 MRPL19 MYL9 NOSIP NPR1 PDE4DIP PLCB3 PLEKHH3 PPIG PSMD2 PSMG1 PTPN21 PUM2 RADX RXYLT1 ST7
STAT3 TACC2 TRAPPC6A
